Valproic Acid-1340 mg/kg in Water-Rat-Liver-1d
Rattus norvegicus, Enrichr library DrugMatrix

Set type: genes differentially expressed in rat or human cells and tissues after a compound
Resource: https://ntp.niehs.nih.gov/drugmatrix/

Up-regulated or higher (287):
Aanat, Abtb2, Acadm, Acsl4, Acta1, Adh4, Adora1, Adra1b, Agxt2, Ak4, Akap4, Alad, Alb, Alpk3, Amacr, Amfr, Anapc2, Ang, Apoa1, Apoe, Arf4, Arhgap8, Arhgef12, Asgr1, Asic3,
Asxl1, Atp1a3, Atp1b1, Atp5f1a, Atp5f1c, Aurkc, B3gnt7, Banf1, Bckdhb, Bri3, C3, C5h1orf50, C9h2orf69, Ca3, Capn15, Capn9, Ccng1, Ccr5, Cd63, Cdc45, Cdo1, Ceacam3, Ces1c, Ces1e, CES5,
Chrna1, Chst10, Cisd1, Ckm, Cltrn, Cnn3, Commd5, Cox6a2, Cox8b, Cr1l, Creb1, Cryab, Cxcl16, Cyp1a1, Cyp1a2, Cyp1b1, Cyp2c11, Cyp2c6, Cyp2e1, Cyp51, Cyp7a1, Dapk1, Ddx24, Decr1, Depp1,
Dusp2, Dync1i1, Ebf1, Eef1b2, Emc3, Exosc2, Faap24, Fabp7, Fetub, Fh, Fhl2, Flna, Fmo1, Folr1, Foxa3, Foxn3, Fth1, Fxyd2, Gadd45a, Gatad2b, Gc, Ghdc, Gldc, Glod5, Glul,
Gorasp1, Gpha2, Gpr12, Gpx3, Grpel1, Grsf1, Gsta2, Gsta3, Gstt3, Gzma, Hacl1, Hadhb, Herpud1, Hmga2, Hnrnpk, Hp, Hrg, Hrk, Hsd17b2, Hspa8, Hspb6, Ibsp, Icam1, Il2rb, Inpp5b,
Itih3, Itih4, Jade1, Katnbl1, Kcna2, Kmt2b, Kti12, Lage3, Ldhb, Leng9, LOC690109, LOC690257, Lrp2, Lrpprc, Macrod1, Mapk14, Marchf9, Mat1a, Mbd3, Mbl1, Mgat3, Mgst1, Mllt6, Mobp, Mpc1,
Mpst, Mrpl42, Mrps31, Mrps35, Mrps5, Msmo1, Mtarc2, Mtus1, Muc17, Mybpc3, Myd88, Myl3, Myo9a, Ndufb10, Ndufb7, Ndufs2, Nedd8, Nfkb1, Nme2, Nme3, Nptxr, Nradd, Odc1, P2rx2, Pabir1,
Papss1, Pbld1, Pccb, Pcna, Pcsk7, Pcyt1a, Pdia4, Penk, Perp, Pgap6, Pip5k1c, Pkd2, Pklr, Plau, Pld2, Pola2, Polr2i, Pon1, Ppm1f, Ppp4r3a, Prap1, Prpsap2, Psma2, Psmd11, Ptpn7,
Rai14, Rbm25l1, Rbm8a, Retsat, RGD1561181, RGD1565889, Rhoc, Rida, Ripk3, Rpl18, Rpl23, Rpl32, Rpl39, Rpl6, Rps17, Rps3a, Rrp7a, S100b, Sars1, Scn4a, Sdc2, Sds, Selenoh, Septin5, Serpina10,
Serpina3c, Serpina7, Setd1a, Sh2b1, Shmt2, Slc10a1, Slc14a2, Slc22a7, Slc25a4, Slc28a1, Slc2a2, Slc3a1, Slc4a1, Slc6a18, Slc7a12, Slk, Slpi, Smad5, Snrnp25, Snrpel1, Sod1, Spon2, Spp2, Sptbn2, Srek1ip1,
Srrm2, Sstr2, Ssx2ip, Stard10, Stx1b, SULT1C1, Sult1c2a, Sult2a1, Tacr1, Tbca, Thada, Timm23, Tln2, Tmem256, Tmt1a, Tnf, Tnfrsf11b, Tnni3, Trnt1, Ttn, Tusc3, Txn1, Txnip, Ube2b, Ugp2,
Ugt2b15, Upb1, Urah, Usp2, Vdr, Vipr1, Vps33b, Vps51, Xirp1, Ywhag, Zeb1, Zranb3

Down-regulated or lower (313):
Aadac, Abcb11, Abcc6, Abhd8, Abi1, Acadl, Acly, Acox2, Acp2, Acsl1, Acsl3, Adh1c, Adi1, Adipor2, Adora3, Ahcy, Ak3, Akr1a1, Akr1c14, Akr1d1, Aldh3a2, Ankrd13c, Apcs, Apoa2, Apoa5,
Apoc1, Arap1, Arhgef19, Asgr2, Tat, Atp2b1, Atp5f1d, Atp5mc1, Atp5mc3, Atp6ap2, Avpr1a, Azgp1, Baat, Babam2, Bkgd, Bmal1, Bsg, Bzw1, C10h5orf15, C18h18orf32, C1qb, C1qbp, C2, C4bpa, C4bpb,
C5l1, Carhsp1, Cavin3, Cbs, Ccdc47, Ccl6, Cd14, Cd302, Cd74, Cdc50a, Cdipt, Cebpa, Chchd3, Chka, Cib1, Cideb, Clpx, Cmbl, Cmpk1, Cmtr1, Comt, Cope, Copz1, Cp, Cpb2,
Cpq, Cpt1a, Creg1, Crem, Csad, Csrp1, Cth, Cxcl12, Cxxc5, Cyp2a2, Cyp2c22, Cyp2f4, Cyp3a18, Cyp3a23-3a1, Cyp4f6, Dab2ip, Dcxr, Ddc, Ddx6, Dgat2, Diaph1, Dram2, Ece1, Eef2, Eif4g2,
Eif5, Emc10, Emc2, Enpp1, Esd, Ethe1, F5, Fabp1, Fasn, Fbp1, Fcna, Fkbp11, Ftcd, G0s2, G3bp2, G6pc1, Gamt, Gbe1, Gck, Gckr, Gda, Gdi2, Gjb1, Gnmt, Gpr21,
Gstm1, Hadh, HIAT1, Hmgn1, Hsd17b6, Hspa5, Hspe1, Insig2, Irf2bpl, Itpa, Kank1, Kynu, Lamtor1, Lcat, Ldha, Ldhal1, Lhpp, Litaf, Lman1, LOC100125365, LOC100910973, LOC120101643, LOC302085, Lypla1, Mal2,
Map2k5, Marchf6, Mif, Mpp1, Mrpl10, Mrpl16, Mrps14, Mrps33, Msrb1, Mst1, Mtarc1, Mterf4, Myh9, Napa, Nfatc4, Nfe2l2, Nfib, Ninj1, Nlgn2, Notch2, Nr1i2, Nsdhl, Nt5e, Nudt4, Orm1,
Osgin1, Otc, P4hb, Papss2, Parp16, Pcbp1, Pdia3, Pdia5, Pecr, Pex5, Pfdn1, Pfkfb1, Pgk1, Pgrmc1, Phb2, Pigr, Pitpnb, Plbd2, Pmpca, Pmvk, Pnrc1, Popdc2, Ppa1, Ppif, Ppp1r3c,
Prdx1, Proc, Prodh1, Prph, Psma4, Psma5, Psma6, Psmb7, Psmc2, Psmc4, Psmd2, Psme1, Psme2, Psme3ip1, Psme4, Pts, Pttg1ip, Pxmp2, Pxmp4, Rab11a, Rab29, Rab5if, Rad23b, Rarres2, Rbbp7,
Rbis, Rbp1, Rcbtb2, Rdh7, Reep6, RGD1309362, RGD1565157, Rita1, Rpl10a, Rpl12, Rps11, Rps15, Rps19, Rps20, Rps6, RT1-Da, Rtcb, Sar1b, Sc5d, Scoc, Sdhb, Secisbp2l, Selenbp1, Selenoi, Selenop,
Selenow, Sephs2, Serp1, Serpina11, Serpina3m, Serpind1, Serping1, Serpini2, Sert1, Sigmar1, Slc22a1, Slc22a18, Slc39a8, Smim14, Snw1, Sod2, Son, Sparc, Spcs3, Srsf5, St3gal6, Stac3, Stt3b, Sult1a1, Sult1e1,
Sumo3, Sypl1, Tars1, Tbce, Tfrc, Timm10, Tmbim6, Tmed7, Tmed9, Tmem14c, Tmem176a, Tmem205, Tmem53, Tmem97, Tomm22, Tram1, Trappc1, Tsc22d1, Tsen34, Tsku, Tst, Tubb4b, Tyrobp, Ubl3, Ugdh,
UGT1A6, Uqcrc2, Vamp4, Vkorc1, Vmp1, Wbp1l, Wbp2, Wfdc2, Xpo7, Yipf1, Zfhx4, Zfp36l1, Znrf1
